Organism: Homo sapiens
Source: Enrichr library LINCS L1000 Chem Pert Consensus Sigs
Set type: genes differentially expressed after treatment with a drug or compound
Resource: https://maayanlab.cloud/sigcom-lincs/#/Download

Up-regulated or higher (245):
ATP1B3, MSH6, ZBTB20, MEIS1, AKR7A3, NFE2, PAK1IP1, UGT2B17, ITIH1, SMAD1, EXOSC4, CTPS1, AGPAT5, MBD2, CYP4B1, ENTPD5, HMGCS2, ZG16, ELOVL6, BCHE, TMSB15A, UROD, ADH1C, TSNAX, HAT1,
GLRX2, LSM2, TNFRSF17, GREB1, POLE2, CD320, TEX2, SLC26A3, MTCH2, CIAPIN1, DACH1, UCHL1, PBLD, CYP39A1, CD36, PCDH9, ESR1, MUC2, ALAD, CYP3A5, PDE8B, TMPRSS2, SOSTDC1, SLC47A1, NETO2,
CLCA4, E2F2, FGFR3, CDKN2C, TFF3, NEK7, MAP7, WDR7, RBM3, SRSF3, CLCA1, NSL1, ITGAE, CYP2E1, CSRP1, PTPRD, CEACAM7, GPX1, MINPP1, MLF1, GUSB, FGL2, CDH2, NAA15, IL13RA2,
ALDH1A1, ARNT2, PTX3, PRPF40A, PRAME, RTN1, THBS1, NUP37, PRPF4, ATP6V1D, NEK2, SORBS3, AKAP7, PLAC8, HBB, ANGPTL3, NOC3L, ACOT13, TXNL1, RNFT2, OXTR, GNAS, HBD, KRT20, OLFM4,
ATF5, SEMA6A, ATP8B1, TXNDC9, CWH43, IGF1, ID1, PCP4, SRGN, MYH10, RBX1, IL1R1, DCTD, A1CF, TM9SF3, P3H2, XK, OSBPL8, TPRKB, COTL1, SNRPG, LIMS1, CCDC47, PXMP2, GOLM1,
CAPZA2, GLUD1, NVL, RRM2, AKR7A2, ADIRF, HEXB, CCDC86, SLC26A2, DEGS1, FKBP1B, COXFA4, CRHBP, GHR, HMBS, BCAS1, BASP1, WASHC3, FIS1, SALL1, NUDT11, PCCA, TBC1D8, TMEM165, SLCO1B3,
FZD2, JCHAIN, CCR2, SLC30A1, FCN3, MT1G, TMEM14B, TAL1, VBP1, PBX1, CST5, AGTR1, PTTG1, MSLN, CKB, QPCT, CARTPT, MT1M, TGM2, NID1, ARL3, DNASE1L3, TPPP3, NOAZFP, MGMT,
NR4A2, CNIH1, IGF2BP3, CENPU, GLCE, TMEM158, GINS2, KLF1, EIF5, DNASE1L1, FRG1, PRR7, PSMA2, CCNB2, MT1E, TXNDC15, KCND3, CDS1, ADGRG6, CKS2, MEP1A, PLA2G2A, EDN3, SUCLG2, GTF2H5,
MSMB, NUP85, ADH1B, MS4A12, LSM6, UGT2B4, CDC73, PDGFC, LRRC17, CDC42EP3, TOP1, GCAT, SLC6A8, EPHB2, ARID4B, SEC23A, FUCA1, DTL, PID1, ADH1A, DPYD, PPOX, MGAT2, LAMTOR3, LRRC19,
CAST, TJP2, SLC22A4, F12, TOR3A, ATG3, NADK, CLCN3, PLAT, ASXL2, MDK, PCOLCE2, POU2AF1, CNIH4, PLPPR1, MT1F, FABP1, GRB14, PCNA, GBE1

Down-regulated or lower (247):
ABHD6, ACLY, ACTA2, ADAMTS5, ADCY2, ADGRG2, ADM, AEBP1, AGAP1, AK4, AKR1B10, ALDH1A3, ALDH3B2, ANGPTL2, ANK2, ANXA3, AQP3, ARHGAP32, ARHGEF18, ASNS, ASPH, ASS1, ATF3, ATP1A1, AUTS2,
BAHCC1, BEX4, BHLHE41, BST2, C1S, C3, CALM3, CALR, CAPN3, CASP2, CAV1, CCN1, CD34, CD96, CD99, CDC42SE1, CDK5RAP3, CDKN1A, CEACAM6, CFB, CHAC1, CHN1, CILP, CITED2, CLDN10,
CLEC2B, CLTB, CLTC, CNDP2, CNPY3, COL11A1, COL15A1, COL6A1, COL6A2, COMP, CP, CPA3, CPE, CSRP2, CST7, CSTA, CTNNB1, CTSK, CTSZ, CXCL1, CXCL5, CXCL8, CYP26B1, DACT1, DAZAP2,
DEFB1, DEPTOR, DHRS2, DIP2C, DKK1, DLD, DLK1, DSP, EMP1, EPS8L2, EZR, F3, FABP7, FAM110B, FLG, FMOD, FNBP1, G0S2, GABARAPL1, GABRP, GATM, GLG1, GLUL, GPNMB, GPRC5B,
GPX3, HACD3, HAS2, HLA-B, HMGCS1, HUWE1, IFITM1, IFITM2, IFITM3, IGLL1, IL1RN, IL32, IMPA2, IRS1, ISLR, ITGB4, JAK1, JUND, JUP, KCNJ15, KDM5D, KLF6, KLK10, KLK11, KLK8,
KMO, KRT16, KRT17, KRT19, KRT6A, KRT6B, KRT7, LAD1, LAMB3, LCK, LCN2, LRRC15, LTF, LUC7L3, LYPD3, MGP, MKNK1, MLLT10, MMP1, MMP7, MMP9, MXRA5, MXRA8, NCK1, NDRG1,
NHERF1, NMD3, NPIPA1, OGT, OLFML2B, OLFML3, OSBPL3, P2RY13, PAK1, PAX6, PCDH17, PDE4DIP, PDHA1, PDZK1IP1, PERP, PFKP, PGGHG, PI3, PILRB, PIP, PLAU, PLVAP, PMP22, PRDX2, PROM1,
PRR13, PTBP3, RAB25, RAB5C, RALBP1, RALGDS, RBMS1, RGCC, RHOB, RNF44, RPS26, RPS4Y1, RUNX3, S100A10, S100A11, S100A14, S100A2, S100A7, S100A8, S100A9, S100P, SAT1, SELENOP, SERPINB1, SERPINB2,
SERPINE2, SERPINF1, SERPING1, SHB, SLC39A14, SLC39A4, SLC7A5, SLPI, SORL1, SOX9, SPINT1, SPRR1B, STAM, STC1, STC2, STK26, STUB1, STX1A, STXBP2, SULT1C2, SYNE2, TACSTD2, TBC1D16, TCN1, TENT5A,
TFAP2C, TGFA, TGFBR3, THBS2, TMEM45A, TNC, TNFAIP6, TPBG, TPM4, TPSAB1, TRAM1, TRIM29, TSPAN8, TTC3, TUFT1, URI1, VAT1, VLDLR, VTCN1, YWHAE, YWHAH, YWHAZ

Gene list: Fananserin
